# RERG

Organism: Homo sapiens
Source: Harmonizome dataset LINCS L1000 CMAP CRISPR Knockout Consensus Signatures
Set type: gene perturbation
Association: gene-gene associations by differential expression of gene A following perturbation of gene B
Measurement: gene expression by L1000 assay

RAS-like, estrogen-regulated, growth inhibitor. RERG, a member of the RAS superfamily of GTPases, inhibits cell proliferation and tumor formation (Finlin et al., 2001 [PubMed 11533059]).[supplied by OMIM, Mar 2009] (NCBI Entrez Gene Database, 85004)

Increased expression (250):
RPS4Y1, EIF1AY, XPO7, KDM5D, BCHE, GNAS, AKAP7, OLFM4, GAPDH, TMEM158, KCNN2, SNCA, GANAB, CDC20, GZMK, ZBTB18, CDH3, NUCKS1, SPARC, TFPI, TSPAN4, RAD23B, COPS7A, FADS1, FGFR3,
TYRP1, INSIG1, SELENBP1, TMEM255A, APLP2, RAPSN, FABP7, GINS1, NRN1, PAN2, CEBPA, FOXM1, USP9Y, MCM6, SLC5A6, GSAP, PRC1, GRB14, PTCH1, DIRAS3, ANXA6, OLFM1, NES, DDX3Y, SUB1,
MPHOSPH9, ST3GAL6, CD81, AKT3, DLGAP5, PRF1, RFC5, APMAP, ANP32E, HMGB3, CST3, TRMT5, ALAS2, F12, SDC1, CD302, LMNB1, UBE2S, SLC15A2, DHFR, LBR, CDH2, SLC27A5, NDRG2, CCNF,
AQP1, ERLIN2, IGFBP2, LIG1, VCAM1, AHSP, SOX11, NEK2, CSPG5, SLC37A4, CHKB, PTTG1, SLC4A1, SERPIND1, SEMA4C, KIF18B, SFRP1, NKG7, AKR1B1, ASCL1, BIRC5, CROCCP2, TBL1X, SLC25A37, PROM1,
FBXO5, TNC, FASN, HMGB2, PCP4, SLC6A8, RNF167, ELOVL6, DEPDC1, DCXR, PBX1, DUT, POLE2, EPS8, DCT, PCCA, CRYL1, SLC25A11, NOL4, KIF15, HADHA, TSPYL5, SLCO1B3, DEFA5, HMGN2,
SMARCA4, KIF20A, ZBTB20, IL33, PLK1, DEFA6, IGFBP1, SKP2, ATP6V0E2, BAD, CYP4F3, CDH1, GPR18, PCGF2, FAM149A, HMMR, CYP2B6, RFC3, KLRK1, MSX1, PSIP1, FMO3, SUCLG2, UNG, LECT2,
PRDX2, PDIA3, SEPHS1, ALDH1A2, EMP3, CPS1, NPY, CCNA2, DNMT3B, CYP2A6, PLAT, PRMT1, ATRAID, NANOG, CAPZB, CD8A, SLC47A1, ARID4A, ICMT, ZNF274, HLA-DOB, DNAJA3, PRKD3, THYN1, EPAS1,
RMI1, SLC2A4RG, LGALS13, ELP5, HMGN5, TACC3, ZDHHC4, PPA2, SERPINF1, PRR7, SLC25A15, SERPINF2, TAF15, TRMT112, PRKCA, NT5DC2, CADPS2, STMN1, ADGRG6, DPM3, HMGB1, MMP9, NFIB, KANK2, HS3ST1,
MFHAS1, TMX1, PFN1, OGFOD3, SALL1, HMBS, LINC00339, TTTY15, PHOX2A, CDC7, EPB42, NETO2, ACSL6, DENND2B, ASPM, MARCKSL1, TARDBP, UGT2B17, SALL2, GALNT11, GYS2, GYPA, RPL13, GPX1, LYN,
RRM1, ABCC4, QPCT, MAGED1, CRABP1, GPD1L, DPY19L1, SLC24A3, LGR5, LAPTM4B, HNRNPA3, PCYOX1L, KIF4A, REG3A, RPA1, AP2S1, HBB, ALDH9A1, ANKS1B, KBTBD11, GNG10, RPS5, FAM13A, BCL2, SF3B3

Decreased expression (248):
SSBP2, GPRC5A, XIC, IFI27, HSPA1A, ATF3, DHRS2, S100P, TM4SF1, CDKN1A, SLPI, MVP, MYRF, LCN2, NFATC3, AKR1C2, IER5, CCN2, ISG15, H2AC6, KLK6, IFIT1, KLK10, IFIT3, GCNT3,
HSPA6, SLC12A2, CRIP1, AKR1C3, PLK2, CLIC5, SLC38A1, MX1, ZMAT3, HMOX1, CHAC1, H2BC5, SST, PMAIP1, H1-2, EVI2A, CRYAB, RAB11FIP1, STAT3, IFI44, PRSS23, SNAI2, AKR1C1, RGCC, SCGB2A1,
RRS1, KRT17, CXCL8, BIRC3, SLC31A2, EMP1, BIK, JUNB, TPM4, COG7, SULT1C2, ZKSCAN1, TUFT1, KLF4, ID3, SCGB1D2, DEFB1, NAT1, ACTA2, FHL2, GAB2, COL15A1, SERPINA5, TSPAN1, PEG10,
GUSBP3, CHST15, KLF6, H2BC12, RELB, IFI44L, IL1R1, CXCL2, ABHD4, C21orf91, TYMP, PELI1, TFRC, HSPB8, IRF7, TNFRSF12A, DCN, SLC7A11, TP53I3, CLTB, MYOF, ARPP19, ZNF91, SOX9, SCGB2A2,
CLEC2B, SAMD9, ETHE1, HK2, KRT23, OAS1, THBS1, KLF5, ABCG1, PRR4, PIP, SPINK1, CCL20, CAV2, AZGP1, AKAP12, IL32, LIF, NFKBIA, F2RL1, TSPAN8, LIMK2, DOCK9, SEMA3C, PAPSS2,
RRAGD, RHOF, ARHGEF3, PIEZO2, ELL2, TIPARP, PERP, BCAR3, DNAJB2, HSPA2, CCNG2, LAMB3, DKK1, MAP1LC3B, ISG20, GPX2, CYB5R1, ARL14, GJA1, RABGGTB, PTGER4, ABLIM1, SEMA3B, INHBA, ASS1,
KRT14, ENC1, MCL1, OASL, IFI6, ANXA1, KLK8, SH3GLB1, CPE, H2BC9, MYC, TUBA4A, ATP6V1H, TGFA, AKR1B10, TRIM29, POLDIP2, GOT1, SGCE, BEX4, KLK11, PALLD, CA2, PLEKHM1, SOD2,
PBX3, DNAJB1, RAB9A, DDIT3, GAREM1, PLIN3, TENT5A, JMJD6, LMCD1, BHLHE41, LHFPL2, BCL3, SERTAD2, CD55, MMP19, KRT16, WWC1, CALB1, POLR2D, TPBG, LRRC32, ATP8B1, CTTN, SGK1, STC2,
CADM1, SFRP4, FABP4, VNN1, BST2, IFIH1, ASNS, PPARG, TNIP1, TAGLN, LGALS3BP, IRF1, LAMTOR3, UPP1, FSTL3, IL1R2, CXCL10, PRSS21, CRYBG3, FBN1, HSPB1, CHST1, AMOTL2, RHOBTB3, BTG3,
KYNU, RPS27L, GBP2, KCNK1, THBS2, MAFF, COG5, MFAP5, MAP7D1, MAP1A, PKP2, IFI35, MECOM, FOLR1, TMBIM1, CLIC4, NEDD9, S100A9, HOMER1, BCAS1, GTF2B, ENPP2, TRIM22

Link: https://ncbi.nlm.nih.gov/gene/85004
